PPP1CC
Homo sapiens, Harmonizome dataset CM4AI KOLF21J CRISPRi Gene Perturbation Atlas

protein phosphatase 1, catalytic subunit, gamma isozyme. The protein encoded by this gene belongs to the protein phosphatase family, PP1 subfamily. PP1 is an ubiquitous serine/threonine phosphatase that regulates many cellular processes, including cell division. It is expressed in mammalian cells as three closely related isoforms, alpha, beta/delta and gamma, which have distinct localization patterns. This gene encodes the gamma isozyme. Alternatively spliced transcript variants encoding different isoforms have been found for this gene. [provided by RefSeq, Oct 2011] (NCBI Entrez Gene Database, 5501)

Set type: gene perturbation
Association: gene-gene perturbation associations by differential expression of gene A following perturbation of gene B
Measurement: gene expression by RNA-seq

Increased expression (352):
ZNF540 LIME1 PVR LIN7B C3orf49 ZNF548 PROK2 GIN1 MXD3 OR14A16 OLIG1 C16orf96 STX1A RNF43 MROH7 PRAM1 PIWIL3 SCX NIPAL2 DOCK10 CRTAC1 ICAM3 SNX32 SUV39H1 EDEM3
CKB NXPH4 RAP1GAP STMN2 TNFSF13B ZNF613 CABP1 FOXL2 HMX2 ME3 MYORG GCC1 KIRREL2 TAS2R20 ADGRE3 GPX2 NR2E3 MYH2 CLDN19 MARCKSL1 ZFPL1 SIK2 WWC1 USP21 PROKR2
WNT3A ZNF469 SLC16A13 VTN LACC1 SLC16A11 KREMEN2 NANOS1 IFITM1 WDR81 SLC26A3 KCNAB1 PDIA2 DDIT4L OR2A42 ZNF491 HGD NPY5R GSG1 F7 C3orf22 HPGD MFSD6 FSCN2 PRLR
INIP TNS4 MOGAT1 GLIS2 SYNDIG1L TRDN CCNE2 CRIP2 YY2 FOXJ1 SFTPB CYP4F12 CXCL3 TNK1 DPEP1 OSGIN1 CNTNAP3B IQCC DUSP15 TMEM191C LRRC56 KBTBD6 UCP1 CACNA1F CACNA1E
SNAP25 GYPE MFAP4 MID2 ARHGEF15 HIPK4 PARP3 SAXO6 CLDN16 PNLIPRP2 AHNAK2 HEYL POM121L2 FMO5 APOBEC3B ANO3 TMPRSS9 ZNF729 GCK ZNF441 UNC119 ADORA2A TAF1L LTB CLDN14
C2orf72 TMEM278 IFT70B IFT70A CIMAP1B H3C6 H4C14 H2AC7 TENT5D INSYN2B SPACA6 GBA1 CFAP418 PLAAT2 H2AC13 WASHC5 UNC93A IL16 KIAA1614 BEST1 TRIM68 COX6B2 PCDHB15 PCDHB12 PTPRB
KLHL36 GABRB2 E2F2 OR2A5 SLC22A14 LURAP1 GJA5 TMPRSS11A RNF17 SLFN13 ABCC9 NXPE1 POLR2J2 CCDC102A SAMD13 MPPED1 SPAG4 C3 UTS2 OPLAH OVOL1 SLC12A1 TBX6 ZNF576 ZNF575
OR2A14 NR1I2 CATSPER4 MAX RASL10A TMIGD3 SIT1 HSD17B11 KCNS1 BTNL8 DLL1 CXCR2 GET4 DNAJC12 TIGD6 ZNF547 JAK3 FRAT1 TMEM139 CCDC183 SPATA45 SYNPO CST1 AMIGO1 AZIN2
C4orf51 ZFP69 PRSS53 CSPG5 PLA2G4B GBA3 CAV3 NPTXR DPEP3 SEMG1 NSUN5 RFX5 ZC3H14 OXGR1 AMIGO2 PLEKHN1 ISL1 C4orf36 LDLRAD2 GLDN N4BP2L1 SLA ZNF410 SPATA16 GLT8D2
PLA2G2A CDC42EP1 RSPH9 ADAM19 SMPD2 ADRA2B SRD5A1 CCDC175 RGS8 OR4D2 CFD CNGB3 VMP1 MRPL15 PLLP SPRED3 SERPINI2 HLA-DOB SCUBE1 SCNN1D PLD6 TPTE2 NACA ATP10B B9D2
ADGRD2 LRRC27 NPIPA7 TWIST2 HIGD1B KRTAP13-4 MADCAM1 PSD2 APCDD1 ZFX DBH FANCD2OS NRGN CD101 GALNT9 STOML3 IL18BP OPN1SW NOXRED1 PODN ACRBP B3GNT4 MMP21 MDH1B TAS2R19
RASSF7 PTGS2 ASGR2 KISS1R HBEGF STK31 MYL3 TNFSF9 ITIH4 CFAP57 NWD2 NPB NATD1 SLC19A3 TBC1D28 ADRA1D FBXO32 PARP15 CACNA2D4 SLC8A3 ADM2 CYP2J2 CYP2C19 SLC5A5 KIF26B
NUTM2E LOC730098 PAOX ANKRD33 GRIK3 ADAM21 INPP5J COL12A1 ADAM20 PPP1R37 PADI2 P3H1 ORMDL2 BORCS8 PRPF8 SMG1 PFDN4 CNOT4 MRFAP1 FTH1 TDRKH UGP2 BAG3 CHMP4A UBE2J2
JUND HSD17B14 TBC1D16 PPP1R21 RPS3A SLC20A2 HPS4 NRBP1 TPT1 CBX7 NLRP12 DPYSL5 CYP3A5 RENBP SYVN1 CCDC127 HDAC7 ADGRL1 EPHA7 TJP3 AGO2 MTIF2 COX6C CNOT11 MZT2B
PHPT1 ANKS3

Decreased expression (214):
SRXN1, GPR137B, RNF208, MBD5, DYNC2LI1, INPPL1, AKAP19, LIN7C, EFHD2, TAC4, KIF24, TMEM185A, ADARB1, SLC2A4RG, WNT5B, PABIR3, CZIB, SGSM3, GCNT1, NXPE3, FAM20A, CENPP, TNFRSF10A, LPAR2, CEACAM1,
LRRC8A, MAVS, MICALL1, PDZD11, FABP6, MED18, GSTM3, GPR155, NCOR2, ATE1, MYBPC2, FBXW7, NKD2, TCEAL3, PTCHD4, NMB, TTC8, ZNF157, SLC48A1, LEMD1, ASPN, MCOLN1, ZNF555, TSC22D4, ZNF793,
NAA40, COL26A1, CA8, CEP19, SNRNP70, SEMA6C, C16orf95, LINC02762, PKHD1, RAB35, ZSCAN30, ZMYM1, C20orf203, VPS16, SLC7A14, BICRA, SLF2, PACC1, H2BC14, H2BC13, H2BC11, STON1, HBQ1, TLR5, ANGPT1,
PKNOX2, LIPI, ZNF433, PCDHA9, PTPRG, MUL1, SNX25, ZSWIM1, TMEM234, STYK1, ZNF578, FAM162B, DTX4, NPIPB12, PROM2, SMIM18, DENND1C, LETM2, NTSR1, RAP1GAP2, TSPAN15, PPEF1, GREB1L, STARD13, TNXB,
NOS3, WDR70, ADCY7, RHEBL1, LLGL1, ZYG11A, GRK5, TRAIP, BTN2A2, FBN1, SIRPA, FUZ, THEMIS2, MYCBPAP, PABPC4L, SPIN2B, FAM171B, PCSK9, TRMT10B, GALNT3, ABHD12B, KIF17, LRRN2, PARD3, SMAD6,
COL25A1, TMC5, COQ7, CCDC167, SPATA17, ASAH2B, ATP6V1C2, USH2A, CDHR1, MRGPRF, ZSCAN12, MIS12, AEBP1, CUX1, COPS7A, SLC22A15, GTF2H1, ASB13, LPCAT4, TMEM237, SLC19A1, MPP2, LIMD2, DHCR24, HGSNAT,
TIMM23, AFAP1, CLPP, CCNJ, EPHA4, FGFR2, TMEM147, VPS41, ADI1, DPP9, NEURL4, NBPF15, RNF103, SLC18A2, RAB32, KCTD18, SMN2, GSDMD, RABL2A, MCOLN2, LRRC3B, MANSC1, ZNF629, RUMY4, SLC25A28,
ABCG2, HMGCS1, ADD3, TEAD1, NEK4, TUBA1C, EIF1AX, TRPC4, RPL31, NPW, TBC1D7-LOC100130357, SATB1, UNK, CDH3, PDCL3, MRAP2, ZFP14, ALG11, PBX3, ZNF121, ARB2A, EHBP1, C4orf46, DMTF1, CHD1,
LRCH1, C9orf40, PKD1L2, SYT17, RECQL4, CSGALNACT2, TMUB1, TAF7, ACSF3, ENTPD5, FBXW11, TMEM260, GPAA1, CYB5R3
